# trichostatin A-448

Organism: Homo sapiens
Source: Harmonizome dataset CMAP Signatures of Differentially Expressed Genes for Small Molecules
Set type: small molecule perturbation
Association: gene-small molecule associations by differential expression of gene following small molecule perturbation
Measurement: gene expression by microarray

Increased expression (98):
- CHST7 (carbohydrate sulfotransferase 7)
- CRISPLD2 (cysteine rich secretory protein LCCL domain containing 2)
- SMOX (spermine oxidase)
- ELMO2 (engulfment and cell motility 2)
- ASMTL (acetylserotonin O-methyltransferase like)
- PSIP1 (PC4 and SRSF1 interacting protein 1)
- ARHGAP26 (Rho GTPase activating protein 26)
- PI4K2A (phosphatidylinositol 4-kinase type 2 alpha)
- HTR4 (5-hydroxytryptamine receptor 4)
- WDR91 (WD repeat domain 91)
- ASAP3 (ArfGAP with SH3 domain, ankyrin repeat and PH domain 3)
- PAIP2B (poly(A) binding protein interacting protein 2B)
- SERPINE1 (serpin family E member 1)
- PRSS8 (serine protease 8)
- TMEM47 (transmembrane protein 47)
- MEGF9 (multiple EGF like domains 9)
- ZNRD2 (zinc ribbon domain containing 2)
- KLK12 (kallikrein related peptidase 12)
- ZNF507 (zinc finger protein 507)
- CCNA1 (cyclin A1)
- GFOD2 (Gfo/Idh/MocA-like oxidoreductase domain containing 2)
- BDNF (brain derived neurotrophic factor)
- GALR3 (galanin receptor 3)
- SYTL2 (synaptotagmin like 2)
- CAV3 (caveolin 3)
- FYN (FYN proto-oncogene, Src family tyrosine kinase)
- NXPH4 (neurexophilin 4)
- MFSD12 (major facilitator superfamily domain containing 12)
- PPM1F (protein phosphatase, Mg2+/Mn2+ dependent 1F)
- DYRK2 (dual specificity tyrosine phosphorylation regulated kinase 2)
- USP20 (ubiquitin specific peptidase 20)
- PDLIM5 (PDZ and LIM domain 5)
- CFAP69 (cilia and flagella associated protein 69)
- INSIG2 (insulin induced gene 2)
- SMCHD1 (structural maintenance of chromosomes flexible hinge domain containing 1)
- ABCF2 (ATP binding cassette subfamily F member 2)
- LRP6 (LDL receptor related protein 6)
- PLCB1 (phospholipase C beta 1)
- CHCHD7 (coiled-coil-helix-coiled-coil-helix domain containing 7)
- SLC38A7 (solute carrier family 38 member 7)
- RTN2 (reticulon 2)
- CYLD (CYLD lysine 63 deubiquitinase)
- TNIK (TRAF2 and NCK interacting kinase)
- TRIM62 (tripartite motif containing 62)
- SLC30A5 (solute carrier family 30 member 5)
- NFKBIE (NFKB inhibitor epsilon)
- ADAP2 (ArfGAP with dual PH domains 2)
- CTIF (cap binding complex dependent translation initiation factor)
- CHRNA1 (cholinergic receptor nicotinic alpha 1 subunit)
- PRKCD (protein kinase C delta)
- TNK1 (tyrosine kinase non receptor 1)
- IL1RAP (interleukin 1 receptor accessory protein)
- SNAPC1 (small nuclear RNA activating complex polypeptide 1)
- FABP4 (fatty acid binding protein 4)
- SLC9A1 (solute carrier family 9 member A1)
- BMPR2 (bone morphogenetic protein receptor type 2)
- SELENOW (selenoprotein W)
- CHRNA3 (cholinergic receptor nicotinic alpha 3 subunit)
- NXN (nucleoredoxin)
- MNAT1 (MNAT1 component of CDK activating kinase)
- STK4 (serine/threonine kinase 4)
- NIPAL3 (NIPA like domain containing 3)
- AHCYL2 (adenosylhomocysteinase like 2)
- FARP2 (FERM, ARH/RhoGEF and pleckstrin domain protein 2)
- HAPLN2 (hyaluronan and proteoglycan link protein 2)
- KCNB2 (potassium voltage-gated channel subfamily B member 2)
- NEU1 (neuraminidase 1)
- DUSP10 (dual specificity phosphatase 10)
- RRP9 (ribosomal RNA processing 9, U3 small nucleolar RNA binding protein)
- PLPPR4 (phospholipid phosphatase related 4)
- MAST2 (microtubule associated serine/threonine kinase 2)
- BAIAP2 (BAR/IMD domain containing adaptor protein 2)
- AGFG2 (ArfGAP with FG repeats 2)
- PRB1 (proline rich protein BstNI subfamily 1)
- SNPH (syntaphilin)
- GSK3A (glycogen synthase kinase 3 alpha)
- STC1 (stanniocalcin 1)
- PAX3 (paired box 3)
- SPAM1 (sperm adhesion molecule 1)
- RAB8B (RAB8B, member RAS oncogene family)
- KIF5C (kinesin family member 5C)
- KLF15 (KLF transcription factor 15)
- RNF24 (ring finger protein 24)
- CA12 (carbonic anhydrase 12)
- GLS (glutaminase)
- PDK2 (pyruvate dehydrogenase kinase 2)
- E2F6 (E2F transcription factor 6)
- CCN2 (cellular communication network factor 2)
- LRRC1 (leucine rich repeat containing 1)
- CDC42EP3 (CDC42 effector protein 3)
- PHC1 (polyhomeotic homolog 1)
- TUFT1 (tuftelin 1)
- JUNB (JunB proto-oncogene, AP-1 transcription factor subunit)
- LUZP1 (leucine zipper protein 1)
- TSPAN32 (tetraspanin 32)
- NEDD9 (neural precursor cell expressed, developmentally down-regulated 9)
- RETREG1 (reticulophagy regulator 1)
- GUCY1B1 (guanylate cyclase 1 soluble subunit beta 1)

Decreased expression (99):
- AAAS (aladin WD repeat nucleoporin)
- ADNP (activity dependent neuroprotector homeobox)
- AIRIM (AFG2 interacting ribosome maturation factor)
- ARHGEF5 (Rho guanine nucleotide exchange factor 5)
- ARSJ (arylsulfatase family member J)
- ATF1 (activating transcription factor 1)
- ATF7IP2 (activating transcription factor 7 interacting protein 2)
- ATG16L1 (autophagy related 16 like 1)
- BANP (BTG3 associated nuclear protein)
- BATF3 (basic leucine zipper ATF-like transcription factor 3)
- BCAR3 (BCAR3 adaptor protein, NSP family member)
- BCL7A (BAF chromatin remodeling complex subunit BCL7A)
- BRME1 (break repair meiotic recombinase recruitment factor 1)
- CDIPT (CDP-diacylglycerol--inositol 3-phosphatidyltransferase)
- CHAC1 (ChaC glutathione specific gamma-glutamylcyclotransferase 1)
- CLCF1 (cardiotrophin like cytokine factor 1)
- CLPB (ClpB family mitochondrial disaggregase)
- COA7 (cytochrome c oxidase assembly factor 7)
- COIL (coilin)
- COMMD8 (COMM domain containing 8)
- CTCF (CCCTC-binding factor)
- EMC9 (ER membrane protein complex subunit 9)
- ERMP1 (endoplasmic reticulum metallopeptidase 1)
- ESM1 (endothelial cell specific molecule 1)
- ETV4 (ETS variant transcription factor 4)
- FADD (Fas associated via death domain)
- FAF1 (Fas associated factor 1)
- FOXC1 (forkhead box C1)
- FST (follistatin)
- GSTZ1 (glutathione S-transferase zeta 1)
- GUCY1A1 (guanylate cyclase 1 soluble subunit alpha 1)
- HAS2 (hyaluronan synthase 2)
- HIRIP3 (HIRA interacting protein 3)
- HIVEP2 (HIVEP zinc finger 2)
- HMGA2 (high mobility group AT-hook 2)
- IFIT2 (interferon induced protein with tetratricopeptide repeats 2)
- IL15RA (interleukin 15 receptor subunit alpha)
- INHBB (inhibin subunit beta B)
- INTS14 (integrator complex subunit 14)
- IRF9 (interferon regulatory factor 9)
- ITPKB (inositol-trisphosphate 3-kinase B)
- KCTD15 (potassium channel tetramerization domain containing 15)
- KEAP1 (kelch like ECH associated protein 1)
- KIFC1 (kinesin family member C1)
- KMT5B (lysine methyltransferase 5B)
- LIF (LIF interleukin 6 family cytokine)
- LINC00339 (long independently transcribed non-coding RNA 339)
- LMNB1 (lamin B1)
- LOC100129361
- LRFN4 (leucine rich repeat and fibronectin type III domain containing 4)
- LRIF1 (ligand dependent nuclear receptor interacting factor 1)
- MEPCE (methylphosphate capping enzyme)
- METTL2B (methyltransferase 2B, tRNA N3-cytidine)
- MTIF2 (mitochondrial translational initiation factor 2)
- MUC2 (mucin 2, oligomeric mucus/gel-forming)
- NDC80 (NDC80 kinetochore complex component)
- NFE2L2 (NFE2 like bZIP transcription factor 2)
- NFKBIA (NFKB inhibitor alpha)
- NMI (N-myc and STAT interactor)
- NPY1R (neuropeptide Y receptor Y1)
- NSUN5P1 (NSUN5 pseudogene 1)
- PAF1 (PAF1 component of Paf1/RNA polymerase II complex)
- PAGR1 (PAXIP1 associated glutamate rich protein 1)
- PCSK7 (proprotein convertase subtilisin/kexin type 7)
- PFAS (phosphoribosylformylglycinamidine synthase)
- RBM22 (RNA binding motif protein 22)
- RBM39 (RNA binding motif protein 39)
- REXO4 (RNA exonuclease 4)
- RGP1 (RGP1 partner of RAB6A GEF complex)
- RIN2 (Ras and Rab interactor 2)
- RIPPLY3 (ripply transcriptional repressor 3)
- RNF220 (ring finger protein 220)
- RPRD2 (regulation of nuclear pre-mRNA domain containing 2)
- SCAF8 (SR-related CTD associated factor 8)
- SLC17A4 (solute carrier family 17 member 4)
- SMYD5 (SMYD family member 5)
- SPOP (speckle type BTB/POZ protein)
- SRSF4 (serine and arginine rich splicing factor 4)
- STBD1 (starch binding domain 1)
- STXBP3 (syntaxin binding protein 3)
- SYT2 (synaptotagmin 2)
- TGFBRAP1 (transforming growth factor beta receptor associated protein 1)
- THUMPD1 (THUMP domain 1 NAT10 acetyltransferase adaptor)
- TMEM168 (transmembrane protein 168)
- TNFRSF12A (TNF receptor superfamily member 12A)
- TRIM5 (tripartite motif containing 5)
- TSEN2 (tRNA splicing endonuclease subunit 2)
- TSSC4 (tumor suppressing subtransferable candidate 4)
- TTC4 (tetratricopeptide repeat domain 4)
- URGCP (upregulator of cell proliferation)
- USF2 (upstream transcription factor 2, c-fos interacting)
- VEGFC (vascular endothelial growth factor C)
- WDR13 (WD repeat domain 13)
- WDR41 (WD repeat domain 41)
- WNT7A (Wnt family member 7A)
- ZBED1 (zinc finger BED-type containing 1)
- ZNF322P1 (zinc finger protein 322 pseudogene 1)
- ZNF329 (zinc finger protein 329)
- ZNF652 (zinc finger protein 652)
